CRCGN015_MCF10A.WT.HP_24H:J04
Homo sapiens, Harmonizome dataset Carcinogenome Chemical Perturbation Carcinogenicity Signatures

vinyl toluene 99.96 um perturbation at 24 h in MCF10A.WT.HP (Carcinogenome)

Set type: small molecule perturbation
Association: gene-small molecule perturbation associations by differential expression of gene following small molecule perturbation
Measurement: gene expression by L1000 assay

Increased expression (14):
RELB, ZW10, CLPTM1, DYRK3, ABCC5, PHKA1, MAP3K6, DNM2, IKZF1, LAS1L, BCL3, ACAA1, APBA3, GNB2

Decreased expression (22):
GDF15, OXA1L, RGS2, CDK1, UFM1, B3GNT2, DNM1L, SNCA, TXNDC9, YARS2, PLAAT2, TINF2, PKP2, CHRNA2, CPEB1, MTREX, GMPR2, TAF9, CMAS, MED21, PAMR1, CNN1
